# SUMF2

Organism: Homo sapiens
Source: CM4AI KOLF21J CRISPRi Gene Perturbation Atlas, Harmonizome

Up-regulated genes (253):
ACER1, ADAT3, ADGB, AFM, AGAP2, AHNAK2, AIPL1, ALDOB, AMDHD1, ANKRD34A, ANKS4B, AP5M1, APOBEC2, APOC4, ARSH, ASIC3, ATOH1, ATP13A4, ATP5F1B, AVPR1A, BARHL1, BEAN1, BET1L, BST1, C11orf87,
C19orf12, C1QTNF9, C1QTNF9B, C20orf202, C7orf57, C8orf48, CADPS2, CATSPER1, CCL2, CCN3, CCR6, CD79A, CD93, CDC20B, CDH17, CDKN2B, CEBPB, CELA2A, CELA2B, CEP76, CES5A, CFAP184, CHRD, CIB3, CIMAP2,
CIMIP2B, CLEC4C, CPA3, CRAT, CRYAA, CRYBA1, CSF1R, CST2, CTRC, CTXND2, DBI, DDR2, DEFB124, DIO3, DISP2, DLL4, DMRTB1, DSPP, EDN3, EED, ELOVL3, ENTHD1, EOMES, ESCO1, ESPNL,
F2, FAM228A, FBXO48, FGF8, FILIP1L, FOSB, GABRR3, GATA4, GBGT1, GBP4, GFRAL, GGN, GGTA1, GHRHR, GJB7, GLOD5, GLRA3, GNA15, GNAT3, GOLGA8N, GOLGA8R, GPAA1, GPAT2, GPKOW, GPR149,
GPR19, GPX8, GRAP, GRIP1, H1-5, H2BC4, HBA2, HBG2, HCRT, HEPN1, HHIPL2, HIRA, HSF5, HSPB8, IFFO2, IFNE, KCNA7, KCNK16, KCNN4, KCNV1, KLHL2, KLHL41, KMT2B, KRIT1, KRT12,
LARP6, LCT, LEMD2, LGALS2, LMOD3, LRP6, LRRC25, LRRC38, LRRC56, LRRK2, LYST, LYZL1, MAGEA10, MAGIX, MISP, MMP10, MRPS5, MTF1, MUC20, MYH6, MYL6, MYPN, NANOS3, NAPB, NASP,
NFKBIZ, NHLH1, NKX2-2, NKX2-6, NPHS2, NPIPA3, NUTM2B, OR10A3, OR10K1, OR2B2, OR2T8, OR52N2, OR56B1, OR5V1, OR9G4, P2RX3, PAX3, PCDHA2, PCDHA5, PCNX2, PDE6A, PGA5, PGR, PHETA1, PIGL,
PIGW, PNOC, PPP2R2C, PROZ, PRPF38B, PRPF4, PRR18, PRR29, PTGIR, PTPN11, PTPN22, RBBP8NL, RBM20, RBP4, RFPL3, RFX6, RGS18, RNF113B, RTN4RL1, SAMD3, SCG2, SCN10A, SCN1A, SCYL1, SERPINE1,
SETD5, SH2D4A, SKOR2, SLC16A4, SLC25A37, SLC27A4, SLC38A8, SLC46A3, SLC51B, SLITRK3, SMARCC2, SMIM5, SMPD3, SNX15, SOAT2, SORCS3, SOST, SOWAHB, STAP1, STOML3, STRN4, SULT2A1, SUN5, SYCP2, SYNE2,
TAS2R50, TBC1D21, TBC1D5, TCF21, TFEC, TIFA, TLR7, TM4SF1, TMEM132D, TMEM140, TMEM176A, TMEM182, TMPRSS15, TMPRSS7, TP53, TSPAN5, TSPAN8, TUBA3D, TYRP1, UCN, VCPKMT, WDR87, WDR93, YWHAE, ZBED1,
ZNF138, ZNF366, ZNF479
